Organism: Homo sapiens
Source: Enrichr library LINCS L1000 Chem Pert Consensus Sigs
Set type: genes differentially expressed after treatment with a drug or compound
Resource: https://maayanlab.cloud/sigcom-lincs/#/Download

Up-regulated or higher (246):
ACAP2, ACBD3, ACKR3, ACSL1, ACTA1, ADCY1, ALAS2, AMIGO2, AMOTL2, ANP32E, AP1M2, AP2M1, APOA1, APOB, APOC3, AREG, AREL1, ARG1, ARL4A, ASCC3, ASL, ASS1, ATG3, ATMIN, ATP13A3,
ATP1A1, ATP6AP1, ATP6V1A, BASP1, BAZ2B, BCAM, BPI, BST2, C2, C2CD2L, C4BPB, C7, C9, CACNG4, CALB1, CAMSAP2, CBS, CCNA1, CCNE1, CCNI, CDC25B, CDIPT, CDK5R1, CELSR2, CES1,
CETN3, CFD, CFP, CHAC1, CKM, CLASRP, CLC, CLIC3, CLIC5, CNPY3, COL18A1, COL2A1, COL5A1, COL7A1, COLEC11, CRISP3, CRISPLD2, CRP, CTPS1, CUL7, CXCL6, CYTH1, DCP2, DCPS, DEK,
DLGAP4, DNM1, DPYD, DPYSL2, DPYSL3, DUSP6, EEF1A2, EFCAB14, EFHD1, EGR3, EHD1, EIF4A2, EIF4G1, ELMO2, EPB41L2, EPHX1, EPS8L2, ETFB, F12, FBLN1, FEZ1, FLNA, FOSB, FRAT1, FUS,
FUT1, G0S2, G6PD, GADD45A, GALNT10, GBP1, GBP2, GCA, GLDC, GRB14, GREB1, GSDME, GSTM2, GUSB, HBB, HBD, HECTD3, HP, HSPB8, IGFBP2, IGFBP4, INHBE, INSL3, INSM1, JARID2,
KCTD12, KIAA0232, KLK10, KLK11, KRT14, KRT18, KRT23, KRT81, LAPTM4B, LBP, LCN2, LEPR, LIF, LMNB1, LTBP3, MAL, MAP3K4, MAP3K5, MAPK1IP1L, MEIS1, MEST, MID1IP1, MINK1, MPRIP, MSH6,
MSMO1, MYBL1, NAPA, NAV3, NES, NEUROD1, NID1, NMT1, NMU, NOTCH2, NPTXR, NRGN, NUP50, NUP62, OLFML3, PANK2, PARP1, PDGFRA, PEA15, PIM1, PKM, PKN1, PLXNB2, PNPLA6, PPBP,
PPP2R1B, PPP4R1, PRKACA, PRKCI, PRSS21, PSMD5, PTGDS, PTGIS, PTPN1, PTPN2, PTPN6, PTPRA, PVALB, PXDN, RAP1A, RBP4, RGS3, RPIA, RRBP1, S100A12, S100A8, S100A9, SACM1L, SCGB2A2, SCML1,
SCNN1A, SCPEP1, SEC14L1, SEH1L, SELENBP1, SF3B3, SIDT2, SLC7A5, SLCO1B3, SLCO3A1, SNCA, SORT1, SPATA20, SRD5A1, SUN1, TAX1BP3, TBC1D4, TDO2, TENT4A, TFAP2A, TFF1, TMEM97, TMX4, TNNC1, TNNT1,
TRIB1, TRIP10, TUBA4A, TUBB2B, TUG1, TXLNA, UFM1, VCPKMT, VOPP1, VTN, WT1, WWC3, WWP2, XBP1, YKT6, ZBTB18, ZDHHC7, ZNF185, ZNF318, ZNF672, ZYX

Down-regulated or lower (245):
A2M, ABCB1, ABCG2, ABHD17B, ABHD3, ACAT1, ACLY, ADAMDEC1, ADAMTSL3, ADM, AGPAT5, AKR1B1, AKR1C3, ALDH1A1, ARHGAP15, ARHGAP32, ARHGDIB, ARL5A, ASPH, ASPN, ATP6V1G1, B3GNT2, BBOX1, BHLHE41, BLNK,
C1QBP, C1QTNF3, CA2, CANX, CAPN6, CCND2, CD164, CD37, CD59, CD9, CD99, CDS1, CGRRF1, CKS2, CLDN8, COMMD10, COX7B, CRIP1, CSRP2, CTSH, CTSK, CTSS, CXCL10, CYB5A, CYBA,
CYP2J2, CYTL1, DDIT3, DDX42, DEF8, DHRS2, DHRS9, DMD, DNAJB9, DNAJC10, DUSP1, DUSP10, DYRK4, EGLN3, EIF2S3, EIF5, EIF5A, EPB41L4B, ERG, ETNK1, FABP5, FABP7, FAR2, FBN2, FCGBP,
FDX1, FGF13, FHL1, FKBP11, FN1, FOXC1, FRY, FRZB, GATA2, GCG, GDE1, GLA, GLRX3, GPM6B, GPRC5A, GREM1, GRIA2, GTF2A2, GUCY1A1, HDGFL3, HERPUD1, HEY1, HK2, HLA-DMB, HLA-DPA1,
HLA-DQA1, HLA-DRA, HLA-DRB1, HOPX, HSPA14, HTR2B, ID2, ID3, IFI27, IFI44L, IFIT1, IL1R2, IQGAP2, ISG15, ISG20, ITGA6, ITM2C, ITPR1, JAM3, KBTBD11, KCNE4, LDHB, LEF1, LGR5, LMO2,
LPXN, LRP2, LTF, LYN, LYZ, MAGT1, MAN1A1, ME2, MEIS2, MERTK, METTL5, MGAT4A, MGP, MIA, MIF, MOXD1, MPC2, MRPL40, MRPL42, MS4A12, MX1, MYB, MYO1B, NCK1, NME4,
NPIPB3, NRIP3, NRN1, NUBPL, OAS1, OAT, OPHN1, PCLAF, PDE4B, PDE4D, PDE8A, PDK4, PERP, PHKA1, PIGP, PITPNC1, PLA2G4A, PLAAT4, PLCE1, PLN, PLPP3, PON2, POSTN, PPP1R3C, PRDX3,
PROM1, PTER, PTPRN2, RAB4A, RAB9A, RAD51C, RAMP1, RARRES1, RBBP4, RBMS1, REL, RETREG1, RGCC, RGS1, RHOH, RNF128, RNFT1, RSAD2, RXYLT1, SAT1, SATB2, SCD5, SCG2, SCUBE2, SEMA6A,
SERPINA3, SFRP1, SGPP1, SLC16A6, SLC26A3, SLC39A6, SLC4A4, SPATS2L, SPINK1, SPP1, SRSF1, SRSF10, TCEAL9, TCIM, TESC, TFPI2, TGFA, TGFBI, TIGAR, TIMP3, TMEM123, TMEM135, TMEM230, TMEM45A, TOMM22,
TOX3, TRAM1, TRMT2B, TSPAN1, TSPAN6, TXN, UCHL1, UGP2, UGT2B28, UQCR11, UQCRH, VIM, VWA5A, YBX3, ZBTB35, ZC3H15, ZNF423, ZNF430, ZNF652, ZNF91

Gene set: Phenyl-Aminosalicylate
